Organism: Homo sapiens
Source: Harmonizome dataset Tahoe Therapeutics Tahoe 100M Perturbation Atlas
Set type: drug perturbation
Association: gene-drug perturbation associations by differential expression of gene following drug perturbation
Measurement: gene expression by RNA-seq

Increased expression (100):
MYH9 SMAD3 GBE1 PRELID2 HIVEP2 FLNA ITPR3 HELZ PAX8 FNDC3B PLEC FLNB ANKRD36 SPTAN1 MPRIP TBL1XR1 ITGB8 TRIO EEF1A1 PICALM PCBP2 DYNC1H1 NEDD4L WWC1 NRIP1
AP3S1 CTBP2 RUNX1 MYEOV ATXN1 INTS6 SHB KDM6A EEF2 ECT2 FHIP1A ESYT2 CTNNA1 BHLHE40 USP9X PCSK5 SPAG9 RPL3 P4HB AFDN NOTCH2 APLP2 ITGA3 ZNF638 FNIP1
CRIM1 ERRFI1 ABTB2 ZNF292 YEATS2 RALGAPA2 EPHA2 ATXN7 UBR4 POLR2A NCKAP1 PCLO VEGFA YWHAG KDM4C COPA TBCD SEPTIN9 CORO1C SLC35F5 COG6 MIDEAS SLTM SRRM2 RCOR1
ANKRD33B CHST15 SNX9 TUSC3 OGT HSPA8 BTAF1 ADAM9 PPP1R15A ADARB1 PHC3 AXL RAD18 NUP58 AFF1 BCL2L1 PRPF8 OGA ZSWIM6 TMTC2 UBA6 CAMTA1 LAMA5 RNF145 GLS2

Decreased expression (100):
TMSB10, MT2A, GAPDH, PTMA, TPT1, FTL, HSP90AA1, RPL35A, RPS6, ACTG1, ENO1, CCND1, RPS8, RPL12, B2M, TPM4, RPL23, NUCKS1, RPL19, RPS19, DCBLD2, S100A6, TMSB4X, HMGA1, MKI67,
RPL34, S100A10, RPLP1, RPL26, RPL31, LAMB3, RPS24, RPL9, RPS27A, ASPH, RHEX, TOP2A, CBX3, HMGB1, ALCAM, RPL32, MYL12A, RPS12, EIF1, RPL11, KRT7, YWHAB, TPI1, AHNAK, RPL37A,
VDAC1, RPS3, RPLP2, RACK1, CD44, RPL5, SH3KBP1, RPLP0, LDHA, RPS14, CALM2, DLC1, ARPC2, RPL35, DEK, RPL7A, RPL37, CALM1, GNAS, RPS29, SEPTIN7, DSG2, BICD1, RPS25, PKM,
RPS13, HSP90AB1, HSPA5, H1-0, ARL6IP1, RPS16, TUBA1B, TUBB4B, KPNB1, RPS17, SET, EIF5B, RPS11, TUBB, LMNA, HSPD1, RPL18, ANXA2, RPL15, LRRFIP1, SMC4, MAP4, S100A4, LAMA4, MYL12B

Set: Balsalazide (sodium hydrate)_HEC-1-A
Balsalazide (sodium hydrate) perturbation in HEC-1-A cell line (Tahoe Therapeutics)
